AE-85-LR48_0.01uM
Homo sapiens, Harmonizome dataset NIBR DRUG-seq U2OS MoA Box Gene Expression Profiles

Dose=0.01uM, SB-435495, Lipoprotein Associated Phospholipase A2 (Lp-PLA2) Inhibitors;Signal Transduction Modulators targeting PLA2G7 (Novartis, 10417440)

Link: https://pubchem.ncbi.nlm.nih.gov/compound/10417440
Set type: drug perturbation
Association: gene-drug perturbation associations by differential expression of gene following drug perturbation
Measurement: gene expression by RNA-seq

Increased expression (91):
COX7C, FAU, RNF181, GGT1, PSMB3, DDTL, UBA52, NDUFB11, RPL31, COX5B, RPS8, SNRPD3, RPLP2, RPS5, MYL12B, TMEM258, RPL35, CHCHD2, RPS13, TMSB10, NDUFB9, UXT, SSR4, MCM4, NDUFA11,
RPL19, HSBP1, MRPS21, RPL23, MRPS16, GSTO1, MRPL51, RPS17, TUBA1B, NDUFS5, COX4I1, PFDN5, NUDT5, PSMB1, TIMM10, OCIAD2, C12orf57, NME1, RPL26, PTTG1, RPL28, UQCRQ, RPS27A, ATP5MG, NDUFB6,
RPL10A, POLR2I, RPS16, RPS9, CD63, POLR2L, PSMA3, RPS3A, NACA2, PSMB6, RBX1, PSMB2, RPS10, ATP6V0B, ATP5PO, S100A11, SKP1, NDUFS7, S100A9, LGALS1, NAA38, GSTP1, UFD1, TMEM256, POLR2G,
TUBA1A, IFITM3, TIMP1, C19orf33, NDUFB8, CRYAB, FAHD2B, ANXA2, TMPRSS9, RPL9, PRDX4, RPS23, BEST1, PLCB3, EEF1D, SRP14

Decreased expression (28):
VPS72, KPNB1, PPM1G, NFYC, EEF2, HNRNPA2B1, CBX1, MBOAT7, PKM, SMARCD2, CALR, PPP2R1A, FKBP4, FDXR, CNDP2, BHLHE40, SERPINH1, CLU, PHYHD1, MED8, GALNT2, TACC3, ACTN1, HAUS5, SMARCA4,
YEATS2, UBA1, STIP1
